Organism: Rattus norvegicus
Source: Enrichr library TG GATES 2020
Set type: genes differentially expressed in rat or human cells and tissues after a compound
Resource: https://toxico.nibiohn.go.jp/english/

Genes (152):
Aass, Abcb1a, Abcc4, Abhd13, Abhd5, Acly, Acvr1, Adamts7, Adipor2, Ak4, Alas1, Alas2, Aldh1a7, Anks4b, Ap3m1, Por, Arhgef3, Arrdc3, Asl, Atl2, Atxn1l, Bcl6, C11h21orf91, C5h1orf210, Cd163,
Cdca3, Cdk14, Chd9, Chmp4c, Cidec, Cimap1b, Cirbp, Coq10b, Ctsl, Cux2, Cyp3a23-3a1, Ddx17, Dhrs3, Dipk1a, Enc1, Epb41, Etfrf1, Extl1, Faap20, Fbxo46, Fchsd2, Flvcr2, Fmo1, Fyco1, Gadd45g,
Gatad2a, Gck, Glt8d1, GM20498, Gpcpd1, Gpd1l, Gpt2, Hes6, Hnrnpdl, Id1, Ifi44, Ifi44l, Igll2, Il13ra2, Il1r1, Insig2, Ip6k2, Irf2bp2, Itgae, Itgb5, Ivd, Jam2, Khdrbs3, Kif11, Klhl7,
Lamc1, Lin7a, Lix1l, LOC100912041, LOC102549203, LOC102550606, LOC102555400, Map3k12, Mbnl3, Mcts2, Mmgt1, Mmp15, Mnd1, Nat8f4, Nat8f5, Nfix, Ninj2, Nsdhl, Nt5e, Onecut1, Onecut2, Pabpc1l2a, Pdp2, Pfkfb1, Pla2g12a,
Pmepa1, Pnpla3, Pofut2, Polr1f, Ppfibp2, Ppm1k, Ppp1r3b, Pptc7, Proser2, Psmd9, Ptdss2, Rbm39, Rell1, Rsad2, Rsrp1, Sh2d4a, Slc13a4, Slc1a2, Slc22a23, Slc22a4, Slc34a2, Slc43a1, Slc6a6, Smagp, Smoc1,
Socs2, Spsb4, Sqor, Srxn1, Stac3, Stbd1, Sv2b, Tent4a, Tent5a, Tgm2, Thoc5, Tmcc3, Tmem140, Tnfaip3, Tsc22d1, Tsc22d3, Tsku, Tyw1, Ugt2a1, Ugt2b1, Vav2, Wfdc3, Wwc1, Yeats4, Zfand2a,
Zfp770, Zftraf1

Set: 9hr phenobarbital
